Organism: Mus musculus
Source: Enrichr library SysMyo Muscle Gene Sets
Set type: genes differentially expressed in disease samples or models against controls
Resource: http://sys-myo.rhcloud.com/

Down-regulated or lower (16):
Atxn7l2 Eps8l1 F8 Fbp2 FUT10 Glb1l2 Mx1 Naip5 Plbd1 Slc9b2 Tnni3 Tslp Unc5a Uqcr10 Zfp429 Zfp874a

Gene set: MGS688 Murine age2mo gastroc mdx and Cmah KO v mdx GSE16438
Study: GSE16438
